Organism: Homo sapiens
Source: Harmonizome dataset Carcinogenome Chemical Perturbation Carcinogenicity Signatures
Set type: small molecule perturbation
Association: gene-small molecule perturbation associations by differential expression of gene following small molecule perturbation
Measurement: gene expression by L1000 assay

Increased expression (27):
SPAG4, TBX2, METRN, SLC25A13, IGHMBP2, NISCH, MVB12B, ANGPTL7, GNA15, SLC22A3, ABL1, CPT1A, PAX9, TIMM22, ZFHX3, LAMB1, RAI14, EDN1, AGBL2, MYO9A, OBP2B, UPK3B, SFTPD, RFX5, PACSIN3,
ARHGEF10L, GSTA3

Decreased expression (38):
- PARP2 (poly(ADP-ribose) polymerase 2)
- PCCB (propionyl-CoA carboxylase subunit beta)
- KRT14 (keratin 14)
- CDKN1B (cyclin dependent kinase inhibitor 1B)
- TNIP1 (TNFAIP3 interacting protein 1)
- MSN (moesin)
- GTPBP8 (GTP binding protein 8)
- TRAPPC3 (trafficking protein particle complex subunit 3)
- TM9SF3 (transmembrane 9 superfamily member 3)
- THAP11 (THAP domain containing 11)
- G3BP1 (G3BP stress granule assembly factor 1)
- MPC2 (mitochondrial pyruvate carrier 2)
- SLC35A5 (solute carrier family 35 member A5)
- MAT2B (methionine adenosyltransferase 2 non-catalytic beta subunit)
- NR1D2 (nuclear receptor subfamily 1 group D member 2)
- MRPS15 (mitochondrial ribosomal protein S15)
- SPARC (secreted protein acidic and cysteine rich)
- IFRD2 (interferon related developmental regulator 2)
- ANKRD40 (ankyrin repeat domain 40)
- RBM22 (RNA binding motif protein 22)
- MAP7D1 (MAP7 domain containing 1)
- BBX (BBX high mobility group box domain containing)
- ABHD10 (abhydrolase domain containing 10, depalmitoylase)
- TUSC2 (tumor suppressor 2, mitochondrial calcium regulator)
- NCKIPSD (NCK interacting protein with SH3 domain)
- OSGEP (O-sialoglycoprotein endopeptidase)
- MAP2K1 (mitogen-activated protein kinase kinase 1)
- CCP110 (centriolar coiled-coil protein 110)
- ROBO3 (roundabout guidance receptor 3)
- IFNGR2 (interferon gamma receptor 2)
- FHIT (fragile histidine triad diadenosine triphosphatase)
- MCTP1 (multiple C2 and transmembrane domain containing 1)
- VOPP1 (VOPP1 WW domain binding protein)
- SERPINE1 (serpin family E member 1)
- TFF1 (trefoil factor 1)
- GTF2H4 (general transcription factor IIH subunit 4)
- MAGED4B (MAGE family member D4B)
- TMEM39B (transmembrane protein 39B)

Set: CRCGN016_MCF10A.TP53.M_24H:J23
pyrazinamide 33.32 um perturbation at 24 h in MCF10A.TP53.M (Carcinogenome)
